Organism: Homo sapiens
Source: Harmonizome dataset Tahoe Therapeutics Tahoe 100M Perturbation Atlas
Set type: drug perturbation
Association: gene-drug perturbation associations by differential expression of gene following drug perturbation
Measurement: gene expression by RNA-seq

Increased expression (100):
ERRFI1, SLC4A7, SERPINE1, SEMA3A, WWTR1, HLA-B, FTH1, CAPRIN2, RASSF8, FMNL2, TM4SF1, BIRC3, BIRC2, KLF6, JUN, EZR, ESYT2, ANGPTL4, HLA-A, JMJD1C, CD44, EREG, ANKIB1, MINDY2, P4HA1,
EIF2AK2, DST, PSD3, SPATS2L, BNIP3L, B2M, DPYD, SEC24A, PTPN12, H1-0, SYAP1, ARL4C, RUNX1, ANKRD36, RPS12, ARHGAP5, NPEPPS, PARP14, STXBP1, RPL36, NAP1L1, VEGFC, CSNK1A1, NFAT5, PRKRIP1,
DSCAM, HIVEP3, AGTPBP1, BCAR3, RPL12, EIF4G3, SQSTM1, TRIM56, AMPD3, PARD3, TSC22D1, SLC20A1, MXI1, TTC3, WSB1, PRKN, RABGAP1L, PDE8A, MT2A, VMP1, ZBTB20, NT5E, WARS1, AHNAK2, KMT2E,
PRKCE, GPAT3, FER, GCC2, PGK1, IRS1, GCLM, ROCK2, PTP4A2, XRN1, CTNND1, AHI1, ZDHHC14, PFKP, TNFRSF10B, IFITM1, LARS1, PHF10, WDR26, PHF21A, TNIP1, PRELID2, ANXA2, SUPT3H, ARFGEF3

Decreased expression (100):
GAPDH, POTEF, HSP90AA1, PABPC1, LOC112694756, EGR1, TMSB10, HMGA1, HSPA5, LDHA, HSP90B1, EEF2, SRGAP1, PKM, DLG1, HSP90AB1, HNRNPA2B1, PTMA, SEMA3C, PHLDA1, ERO1A, TAPBP, ASAP1, UAP1, TNS3,
YBX1, FTL, RPL5, MAP1LC3B, SCD, CALR, USP34, HSPG2, CENPF, CNOT1, RPL23, IL1RAPL1, ENO2, EHBP1, CMIP, RPL35A, EGFR, CANX, ZNF207, CADM2, INTS6, AEBP2, MAP4, GNB1, GSK3B,
TXNRD1, SRRM2, SLCO1B3-SLCO1B7, SLC39A10, TUBB, FLNB, ATP2B4, EEF1G, PRKDC, HSPA9, CLIP2, TMSB4X, FBXO11, SERPINA3, RRM2, UBC, MYO10, GARS1, ADAM9, S100A10, VDAC1, MKI67, TBC1D22A, BSG, SFPQ,
BRD2, RPS4X, OLA1, PRG2, NEK10, EIF4G2, SMG1, SPDYA, PDIA6, ELK4, MYC, EIF1, TPI1, RPS24, DTX3L, FOXN3, COTL1, SMC4, TNFRSF10D, PLOD1, SLC20A2, RPS20, ZSWIM6, SRSF3, POLR2A

Gene set: Bergenin_MIA PaCa-2
Bergenin perturbation in MIA PaCa-2 cell line (Tahoe Therapeutics)
